# RAP1A KO human GSE61900 sample 2905

Organism: Homo sapiens
Source: Enrichr library Gene Perturbations from GEO
Set type: genes differentially expressed after knockdown, knockout, mutation or overexpression of the named gene
Resource: http://www.ncbi.nlm.nih.gov/geo/

Up-regulated or higher (312):
ABHD3, ACAD11, ACSL1, ACTBL2, ACTL8, ADAM21, ADGRA2, ADGRL4, AFP, AIRIM, ALCAM, ALDOC, AMPH, ARHGAP28, ARHGEF18, ARID3B, ARMCX2, ARSD, ASB9, ASNS, ATAD2, ATP8B1, ATP9A, BAIAP2L1, BARD1,
BCYRN1, BEX2, BGN, C19orf33, C1orf115, C1orf52, C3orf70, C5orf46, CA2, CADM1, CBS, CBX6, CCDC110, CCDC138, CCN3, CCNQ, CD24, CDA, CDC45, CDC7, CDCP1, CDH12, CDH2, CDK5R1, CDO1,
CDR2, CEBPA, CENPE, CENPV, CEP15, CGNL1, CHAF1B, CHSY3, CLTC, CNKSR3, COBL, COBLL1, COL1A2, CPA4, CYBRD1, CYP2J2, CYP2S1, DDIAS, DFFA, DLX5, DNAJB1, DRC9, E2F5, ECHDC2, EDRF1,
EEIG2, ELOVL2, ELOVL7, EML1, ENDOD1, ENPP4, EPB41L3, EPHB1, ERCC6L, ERVMER34-1, ESCO2, ESM1, EVI5L, F3, FAH, FAM107B, FAM111B, FAM161A, FAM241A, FANCI, FBN2, FJX1, FMN2, FOXA1, FOXA3,
FOXC2, FST, FTH1, FTH1P3, GABBR2, GAGE12D, GAGE12F, GAGE2C, GAGE7, GEMIN2, GGACT, GGH, GHR, GINS4, GJA1, GLB1L2, GLDC, GPAM, GPER1, GPNMB, GPR160, GPR37, GSPT2, GSTM3, H2AJ,
HACD1, HAS3, HEY2, HSF2BP, HSPA12A, HSPA1B, HSPB1, HTN1, ICA1, IDH2, IFI27, IFT27, IL18R1, IMPA2, IQCK, IRX2, IRX5, ISOC1, ITGA4, JAKMIP2, KCNK12, KCNU1, KHDRBS3, KIF16B, KIF20B,
KLF4, KLHL13, KPNA2, KRT222, LAMA1, LAMA4, LEF1, LGALS3, LIAS, LIN9, LINC01139, LPAR3, LRIG1, LRP3, LRRC8C, LRRC8E, MACROH2A2, MAMDC2, MANCR, MATN2, MCM10, MCOLN2, MCOLN3, MED22, MGAT4A,
MGMT, MIMS2, MOK, MRGPRX4, MTARC2, MX1, MYB, MYBL1, MYH10, MYO1D, MYPN, NAT2, NCF2, NECTIN4, NEFL, NELL2, NEO1, NKIRAS1, NMB, NME4, NMRAL1, NMU, NOX4, NRIP1, NUDT11,
OTULIN, PAPSS2, PAWR, PCBD1, PCNT, PCSK5, PDZRN3, PELI2, PGM5, PLAC8, PLAGL1, PNN, POLE2, POLQ, POLR1G, PPM1H, PRIMPOL, PRSS12, PTCHD1, PTGR1, PTRH2, PUS7, PYGL, RAC3, RADX,
RAPGEF5, RASSF7, RHOF, RIOK2, RNASET2, RPRML, RRM2, RSRP1, S1PR3, SAMD5, SCG5, SDHAF3, SEL1L3, SERPINB2, SERPINE1, SERTAD4-AS1, SFRP1, SH3GL3, SHROOM2, SIRPA, SKA1, SLAIN1, SLC16A10, SLC16A9, SLC25A10,
SLC7A5, SLC9A2, SLF1, SNAP91, SNHG9, SNORA26, SNX10, SOWAHC, SPANXA2, SPANXD, SPIN4, SPIRE1, STOM, SUSD1, SYBU, SYNM, TENT4B, TESC, THBS2, TIPIN, TJP2, TLCD3A, TLCD4, TLE4, TMEM14A,
TMEM171, TMEM205, TMEM254, TMEM98, TMSB15A, TRAM2, TRIM59, TRIML2, TSPAN13, TSPAN7, TUBD1, TUFT1, TWIST1, UCK2, UPF3B, VANGL2, VMP1, WDCP, WFS1, XRCC3, ZBTB11, ZFP82, ZFP90, ZNF239, ZNF256,
ZNF385B, ZNF525, ZNF585A, ZNF594, ZNF616, ZNF649, ZNF680, ZNF700, ZNF721, ZNF823, ZNF83, ZSCAN5A

Down-regulated or lower (288):
ABHD17C, ABTB1, ACOT1, ACOT2, ACP7, ADGRE5, AFF2, AIM2, AJAP1, AK1, ALDH2, ALG1L1P, ANGPTL2, AP5B1, APOC1, ARAP3, ARHGAP22, ARHGAP4, ARL4C, ARL6IP5, ARMCX1, ARPIN, ATP2B4, AVPI1, BAGE5,
BAMBI, C10orf67, C1RL, C3orf18, CACNA2D4, CASC15, CCL2, CCL20, CD1D, CD33, CDH11, CDH13, CDIP1, CDON, CELSR3, CEMIP, CFAP300, CFAP45, CHGB, CHST15, CITED2, CLEC18C, COG6, COL6A1, CPE,
CPXM1, CRABP2, CREBRF, CRIP2, CSF2, CSGALNACT1, CSMD2, CXCL8, CYB5A, CYB5R2, CYP2U1, DBP, DDAH2, DDIT4, DGLUCY, DHRS2, DLG4, DNAJC22, DOCK11, EBPL, EDNRA, EEF1A2, EEF1AKMT1, ELF1, ENG,
ENO2, ENOSF1, EPAS1, EPHB6, EPX, ERG28, ESD, FAM174B, FCGRT, FCMR, FES, FEZ1, FKBP11, FLNC, FSTL1, FUCA1, FXYD5, GAL, GALNT15, GALNT4, GFPT2, GHDC, GJB2, GLMP, GLRX,
GMIP, GNG2, GPSM3, GSTM1, GSTT1, GTF2F2, H1-2, H2BC12, HBE1, HCP5, HERC5, HES4, HLA-B, HLA-DPA1, HLA-H, HMGB3, HOXB8, HSD17B8, HSD3B7, HTRA1, IAH1, ICAM2, IFIT2, IKBKE, IL1A,
IL1B, IL6, IRF2BPL, IRF9, ISG20, ISL1, ITGA10, ITGA2, KAZALD1, KLF9, KLHDC8B, KLHL24, KRT15, LAMB2, LAMC2, LAPTM5, LATS2, LHFPL2, LOC100130093, LOC338620, LOC729950, LOX, LRCH2, LRMDA, MAFB,
MAGEE1, MAP3K12, MAPK3, MINDY2, MMP1, MMP3, MMP9, MOAP1, MRPS31, MSX1, MTX1, MYOM3, NAGLU, NAMPT, NCALD, NDFIP2, NDN, NDRG1, NDRG2, NFIL3, NFKBIA, NIBAN1, NME3, NOTCH3, NPDC1,
NR4A2, NRCAM, NRSN2, NTM, NUDT18, OPRD1, OR51B2, OR51B4, OR51B5, ORAI3, PAEP, PAGE1, PAPLN, PCDH20, PCOLCE2, PDE4A, PDP1, PFKFB4, PHLDA1, PIBF1, PIK3CD, PLA2G4C, PLCH1, PLD5, PNPLA7,
POC1B, PPARGC1A, PPP1R3C, PRR7, PTGES, PTGS2, RAB26, RAB27B, RAB4A, RB1, RBKS, RCN3, RHBDF1, RIPOR1, RN7SK, RNASEH2B, ROBO4, RSPO3, S100A2, S100A4, SAP18, SBSN, SCIN, SERPINB1, SGSH,
SH3PXD2A, SIGLEC14, SIRPB1, SKAP2, SLC27A5, SLC46A1, SLC67A1, SLC9A5, SLFN11, SLFN5, SNAP25, SNORA12, SNORD13, SNTB1, SOCS2, SOX4, SP140, SPART, SPATA18, SPHAR, SPOCK1, SPP1, SPRY2, STING1, TAFA2,
TEAD2, TENT5A, TERC, TERF2IP, TEX13B, TFAP2C, TGFBR3, THBS3, TIE1, TIMP3, TMCC3, TMEM132D, TMEM200A, TMEM81, TMSB15B, TNFRSF11B, TNFRSF1B, TNNT1, TOX2, TRIM47, TRNP1, TRPV2, TSC22D1, TSPAN31, TSSC2,
TUBGCP5, UNC5A, VCAN, VGF, ZKSCAN1, ZNF114, ZNF185, ZNF219, ZNF22, ZNF428, ZNF467, ZNF518B, ZNF812P

Study: GSE61900
